# Twist1 (DataSet_11_172)

Organism: Mus musculus
Source: KnockTF
Method: differential expression after knockdown or knockout of a transcription factor or cofactor; direction is not given

Most changed genes, in the source's order (500):
Mmp13, Ibsp, Dbp, Twist1, Tubb3, Sema3c, Gadd45a, 1810030O07Rik, Aldh3a1, Sparcl1, Bnip3, Serpinb9b, Gbe1, Tcp11l2, Kcnn4, Trib3, Cfh, Col5a1, Wif1, Ammecr1, Cth, Aspn, Tmem119, Chac1, Otor,
Aldh1l2, Tmem41a, Prdx3, Cdsn, Crabp2, Klhl30, Col11a1, Vwf, Slc26a7, Rab39b, Rab21, Atg9a, Tinagl1, Pi4k2b, Nr1d1, Nppb, Itga10, Asf1b, Vdr, Nras, Dact1, Cdkn1b, Rdh9, Trp53inp1, Eci2,
Fam43a, Nid2, Mylip, Mme, Rnf24, Efhd1, Pcdhb7, Zc3hav1l, Gm5617, Tgfbi, Chmp1b, Sbk1, Il6, Cnpy4, Pcdhb17, Gpr155, Ddit4, Mmp11, Lmnb1, Bmal1, Vma12, Npdc1, A630072M18Rik, Apobr, Cd300lb,
Cdk19, Tmem243, Mgst1, Ift122, Mthfd2, Ppp1r14c, Slc35c1, Grem1, Msn, Snhg4, Lpin1, Dpagt1, Man2a1, Cyp26b1, Cyb5r1, Avil, Plcxd2, Cp, Zfand1, Dmp1, Ggcx, Arfgap1, Daam2, Slpi, Gprin3,
Naglu, Ino80c, Akap12, Atf3, Lmbrd1, Sec23a, Mcf2l, Sox11, Zik1, Pcdh19, Ivns1abp, Carm1, Ctxn1, Vnn1, Kcnmb4, 9130024F11Rik, Foxs1, Hmgb3, Nipa2, Slc25a16, Bub1, B330016D10Rik, Nabp1, Dcxr, Nipsnap3b,
Slc46a3, Gdf15, Rtf1, Plekhg4, Ppif, Adamts4, Zfyve16, Nrn1, Pdk1, Mertk, Fbxo32, Mab21l3, Flot2, Serinc5, 1700066M21Rik, Psat1, Pon3, Phc2, Cspg4, Hbegf, Chm, Loxl4, Mybl2, Ccdc122, C1qtnf3,
Pgp, Zmym2, Col2a1, Fhod3, Lsm2, Aldh18a1, Eme1, Cd68, Pank1, Tk1, Neil3, Myo1c, Sirt1, Ca13, Phf5a, Mrpl36, Pxdn, 1700042O10Rik, Tubg1, Klhl42, Amy1, Anp32a, Tox, Mpdu1, Ano3,
Zfyve26, Galnt12, Atp5po, Nupr1, Sft2d3, Matn4, Tef, Rbl2, Sgms1os1, Cd1d1, Tifa, Slc30a4, Gen1, Mphosph9, Mtmr12, Zmat3, Siglecg, Anln, Tceanc, Crip2, Spcs3, Msrb3, Samd4b, Entrep3, Ndufb3,
Cdh1, Tmx3, Rps19bp1, Amdhd2, Max, Sspn, Pcif1, Vgll4, Pip4k2a, Cacna1g, Cirbp, Ggta1, Fggy, Trim16, Hsd3b7, Flcn, Nr1d2, Cenpi, Wdr45, Adss1, C1ra, Cyp4v3, Slc25a13, Cand2, Galk2,
Cdr2, Foxc1, Psph, E2f7, Ficd, Nudt3, Tmem154, Pxdc1, Tpp1, Zkscan4, Tyms, Rnf44, Prkar2a, Tcn2, 4833418N02Rik, Bbs5, Cdyl, Pa2g4, Dennd2a, Asns, Yipf2, Bin3, Trappc1, Slc7a5, Tmub2,
Rnd1, Spdl1, Tmem183a, Atp10a, Nap1l3, Slc37a2, Zic2, Net1, Mgst2, Ccne2, Wfs1, Pcdhb15, Magi2, Ifi204, Golm1, Timp3, Dach2, Tlr3, Islr, Ttyh3, Cep164, Rassf2, Nudcd3, Bbx, Nedd1,
Pdzd8, Gm10336, Pycr1, Prc1, Zwilch, Glo1, Emc7, Tbx18, Entpd6, Pcolce2, Mmd, Ptprb, Ydjc, Ang, Pck2, Irf2, Rmnd5a, Nbea, Enkur, Clcn5, Rcc2, Pafah1b3, Ago4, Fundc2, Zfp512,
4930579G24Rik, Glis3, Pla2g12a, Depdc1a, Bhlhe40, Amacr, Isoc1, Adamts5, Lyz2, Ca5b, Gpc1, Eif4ebp1, Gchfr, Wsb1, Rad54b, Aurkb, S100a13, Rgp1, Fas, Btd, Gmfb, Lzts3, Cd276, Jmy, Cenpw,
E2f8, Per3, Sapcd2, Chst14, Med31, Kcnk2, Stip1, Cenph, Emx2os, Zfp367, Apaf1, Rnf43, Hipk3, Abcb7, Per2, Ces2e, Gprc5b, Plk4, Armcx3, Tubb2b, Tmem176b, Tmem165, Cpt1c, Pcca, Prkaa1,
Cryz, Pcdhb16, Wdr83, Casp12, Ninj1, Sgcb, Dck, Casp4, Msra, Adam19, Phgdh, Tmem41b, Bcl6, Hdhd3, Xaf1, Tars3, Serpine1, Slc16a9, Icmt, Pik3c2a, Ska1, Rbks, Bcat1, Bpgm, Pkhd1,
Rpa2, Dsn1, Shb, Isoc2b, Fgfrl1, Hyi, Cenpn, Bora, Ctsh, Rhpn2, Cela1, Paip2, Cenpq, Abhd4, Mis18a, Vmac, Myadm, Arsk, Nthl1, Msrb2, Alg13, Ifrd1, Glrx, Ncapg2, Eif2s3y,
Thbs3, Uqcc5, Hsd17b4, Dram1, Spag5, Slc2a1, Derl1, Fbxo5, Tapt1, Gstm1, Tmem132a, Rfx7, Slc25a33, Galnt13, Lmo4, Cradd, Colec12, Timm8a1, Mns1, Arnt, 1700052K11Rik, Errfi1, Bicc1, Plcl2, Dpp7,
Bbs10, Gbp6, Kif26b, Slc16a1, Ate1, Nfkbiz, Snapc2, Trip13, Fbln7, Mapkapk3, Tnfrsf23, Cep104, Haus1, Olfml2b, Nkain1, Ptgfr, Ift74, Tgfbr3, Flt1, Pdcd4, Pbx3, Tex30, Bcl2l11, 2310010J17Rik, Chek2,
Rhou, Casp2, Map3k3, Lrrc40, Commd6, Col18a1, Mcm5, Shmt2, Pcdhb20, Pfkl, Map6, Atpaf1, Uevld, Lrp10, Tspan17, Fstl1, Rnase4, Cfap184, 1700096K18Rik, Zbtb5, St3gal2, Mycbp, Wdr47, Nfil3, Tacc3,
Fos, 1810055G02Rik, Gstt1, Ccne1, Dnajb14, 2010315B03Rik, Tbc1d2b, Golt1b, Rnase10, Mettl22, Shcbp1, Ddit4l, 2810408I11Rik, Fkbp1b, Nampt, Nid1, Cln5, Ca6, Orc2, Nuf2, Espl1, Plk1, Tle6, Lxn, Orai3
